# CPC010 VCAP 24H-BRD-K37393297-10.0

Organism: Homo sapiens
Source: Enrichr library LINCS L1000 Chem Pert
Set type: genes differentially expressed after treatment with a drug or compound
Resource: https://clue.io/

Up-regulated or higher (17):
- ANO1 (anoctamin 1)
- ATAD2 (ATPase family AAA domain containing 2)
- CD3E (CD3 epsilon subunit of T-cell receptor complex)
- CIB2 (calcium and integrin binding family member 2)
- CPNE6 (copine 6)
- DAXX (death domain associated protein)
- DNAJC4 (DnaJ heat shock protein family (Hsp40) member C4)
- DNAJC9 (DnaJ heat shock protein family (Hsp40) member C9)
- ELK1 (ETS transcription factor ELK1)
- GP2 (glycoprotein 2)
- HCG4 (HLA complex group 4)
- HEG1 (heart development protein with EGF like domains 1)
- OXA1L (OXA1L mitochondrial inner membrane insertase)
- RAB31 (RAB31, member RAS oncogene family)
- RETREG2 (reticulophagy regulator family member 2)
- SGSH (N-sulfoglucosamine sulfohydrolase)
- SLC1A4 (solute carrier family 1 member 4)

Down-regulated or lower (33):
FGFR3, GAPDH, ARL4C, ATP6V1F, MAP2K2, LOC100507009, ITGA2B, BICD2, ATP6V0A1, INF2, DBI, ZWINT, NCR3, CNOT7, ABCA1, CLOCK, INTS9, KCNK5, ARID4B, LGR4, FCER1G, CREB1, AGPAT1, ZXDB, CCDC144A,
SOS2, NPRL3, TBC1D1, ALOX5AP, TAPBPL, CAD, ZXDC, MTMR7
